SB-203580-7066
Homo sapiens, Harmonizome dataset CMAP Signatures of Differentially Expressed Genes for Small Molecules

Set type: small molecule perturbation
Association: gene-small molecule associations by differential expression of gene following small molecule perturbation
Measurement: gene expression by microarray

Increased expression (98):
ABHD17B, ACACA, ADGRG2, AHI1, APBB2, APP, ARFGEF2, ARL2BP, ARMC6, ATF6B, BAZ2A, BMP1, CDC25C, CDK13, COL4A6, CPT1A, CREB3L1, CROCC, CTSZ, DENND2A, ECM1, EDIL3, EFNA3, EPHX2, EPS8L1,
FAM13A, FBLN1, FH, FUT6, FYB1, FZR1, HLCS, HNRNPUL2, HOXB5, HROB, HSDL2, HTT, IL1RAP, ITK, JPT2, KCNMB4, KRIT1, LEFTY1, LIMK1, LRFN3, LRRC40, LRRK1, MCC, MEF2A, MIA2,
MIP, MLH3, MMP14, NAAA, NDE1, NF2, NKIRAS2, NSD3, OGA, PDGFB, PEX1, PHLDA3, PIK3IP1, PKNOX1, PLXNA1, POMT2, PPARD, PRKAR2A, PRR4, PRSS8, RAB27B, RAB3A, RAB3B, RIMS3, RNF122,
RNF216, RREB1, SARM1, SCAMP5, SCAPER, SH3TC1, SLC2A6, SPPL2B, SQSTM1, TAGLN3, TESK2, TFAP4, TOB2, TTC12, TTLL5, USP20, VCAN, WDFY3, YIPF4, ZBTB43, ZNF205, ZNF43, ZNF552

Decreased expression (100):
AAR2, ADAMTS1, ARHGEF16, ATF7IP2, ATP7B, B3GNT3, BBS7, C8orf44, CARD8, CASZ1, CCNJL, CD82, CDT1, CEP112, CHKB, CLCN6, CLDN11, CLDN14, CLN6, CROT, CWF19L1, CYP27B1, CYP2R1, DAPP1, DENND5B,
DRC8, ERMAP, ERN2, F3, FAAP100, FCGR2A, GRB7, HERC6, HLX, HPS6, HYAL3, IFI44L, IFI6, IPO13, IRAK4, KCNS3, KIAA0319L, KIAA0513, KLHL12, LMBR1L, LYPD3, MACF1, MAGEA3, MAPK12, MFSD11,
MGA, MICAL1, MMP13, MPP3, MTMR11, NAA38, NINJ1, NUDT3, OSTF1, PDSS2, PECR, PENK, PIM2, PLEKHF1, PUS7L, RAB3IL1, RCBTB2, RNF31, RPP25, SAMD9, SELENOP, SEMA4D, SH3GL2, SLC35F6, SLC36A1,
SLITRK5, SMU1, SNHG20, SPIDR, SPTLC3, SUGP1, TCTN1, TEDC2, TEP1, TMBIM1, TMEM268, TMEM38B, TNRC6B, TTLL7, TUBA3C, UNC93B1, XPNPEP3, YEATS4, ZBTB22, ZFP69B, ZNF226, ZNF280D, ZNF286A, ZNF358, ZNF721
